Organism: Homo sapiens
Source: Enrichr library L1000 Kinase and GPCR Perturbations
Set type: genes differentially expressed after knockdown, knockout, mutation or overexpression of the named gene
Resource: https://clue.io/

Up-regulated or higher (300):
CLCN7, LMX1B, EHMT1, POU6F2, PDE4DIP, VPS50, GLRA3, PDGFB, CDH8, AKT2, CSHL1, TMEM132A, DDR1-DT, IFNA7, KAZN, SUGP1, TNK2, PRCC, IKZF1, DDIT3, CCL7, TMEM8B, KCNB2, PCID2, PFKFB4,
CTBP2, RIOK3, AP1B1, HCRTR1, VPS53, SPOCK2, SDK2, HTR1A, DDN, RXFP3, KRTAP9-9, MYO15A, ZZEF1, OPRL1, KATNIP, SSX3, STXBP3, ZNF224, MOS, COLQ, RUNX1, CADM1, EMX1, THRB, CYP4F8,
RAB11FIP3, RFPL1, GALR2, AKAP8, IL18BP, CLUL1, CHSY1, LIPE, OR2F2, NTN1, PRMT3, BLTP2, FKBPL, PAFAH1B1, CFAP74, RHOT2, COL18A1, KRTAP4-7, CHRNG, GCK, OR1F2P, ZNF277, SIRT7, RREB1, IRF9,
CDC73, CBX2, ABHD18, TAS2R7, CATR1, PRR14, GHRHR, MGAT3, TET3, OSGIN1, PTGER1, KIF25, SLC22A13, MAP4K5, DELEC1, ZFP36, RARS2, ADGRE5, ELL, LOC257152, SLC50A1, EFNA4, PDC, PGPEP1, TCF20,
DNAJC17, FBXL15, RS1, PEX12, TRIM3, NF1, PPP2CB, ZPR1P1, MRPL41, LMF2, CSNK1G1, TBR1, PFKFB2, CRYBA1, RAD21L1, NR2E3, TUB, ALDOA, FGD2, OR3A1, IL13, DRD3, ADGRG1, CCDC40, TAS2R14,
NECAB2, CABP2, CSF2, LINC01587, PHF3, TEKT2, GRIK4, INHBC, TNXB, TREML2, CNTNAP1, MLN, WNT2B, DNAH9, GLP1R, DTX2, MRPS10, P2RX2, FGF18, NMBR, MC3R, RPL36A, DENND2B, LSS, WNT6,
FHIP2B, TMEM183A, OMP, AGAP2, USH2A, DTX3, SLC39A1, CD300C, HMGCS1, CCDC82, CCNA1, MIP, PPY2P, ARFGAP1, LOC100131298, RBM34, TONSL, MTM1, TREH, TPT1P8, HTR4, SETDB1, PRKAG2, TSHB, CLCA3P,
CDKL5, B3GALT5, RPL32, KRTAP1-3, GPR137, S100A13, THAP4, PODNL1, DNASE1L3, VARS1, SLC4A10, NEU3, DRC3, H2BC12, PQBP1, CFAP43, ZNF250, KCNJ2, KPLCE, NAB2, RXRB, YME1L1, RPS6KA6, GRIA3, THBS3,
CHRM4, MAG, H2BC4, NUP88, PPP1R37, CUL9, HCG9, PRDM9, NEUROG3, TTC33, PAPPA2, ATP6V1D, WDR46, TLE6, MLNR, SEMA7A, MYO3A, RFXANK, XRCC3, HLA-DRB6, BLZF1, IGSF9B, MLLT10, INTS1, FSCN2,
CNTN5, G6PC2, GAL3ST4, TRAPPC9, TLL1, PGP, AMELX, MMP24, BDKRB1, ZNF710, SLC4A2, LOC729164, CRX, GMEB2, GADD45GIP1, GPR162, FOXB1, SRPX2, ADAM15, SLC35A2, MYL12B, AVPR2, CERK, NOTCH1, LAMTOR2,
GRM2, DDIT4, SCN5A, C14orf93, GLRX, CTNS, CDON, FRAT1, MYH15, GLRA1, PCDH17, SCAND2P, SLC6A7, DRD4, DNALI1, TBX1, FAM153A, SYT12, MAP2K7, IFNA14, ZMYND10, LGALS8, VEGFA, EXD3, CHRNA10,
MYO9B, TRD, SYT5, LOC100505870, AVPR1A, TTC22, SP4, MAPK4, MAGEC2, FAM204A, ROBO4, EPS8L1, FBXW11, SEC14L3, SMPD2, CHAT, C19orf73, MAU2, MYH14, SLC1A7, SCO2, ZMYM6, BCO1, CDK5RAP1, MED12

Down-regulated or lower (300):
CLIC4, CBX5, PRUNE1, DSCC1, RPL7A, SHANK2, FBXL5, GRSF1, ERH, SYNJ2BP, OTUD3, PFKFB1, CYP2B6, MAPK1IP1L, PMS2P3, ALG13, ARMC8, KDELR2, COMMD9, ZNF586, TRIAP1, LYN, SENP5, BAMBI, UBE2N,
AGO1, RPIA, CBL, CYP3A43, NNT, BCL7B, SPINT2, CISD1, ELAVL3, KLHL23, PURG, CCND3, KDM4D, RPL21, ZNF304, PDE7B, NCBP2, ALG8, FERMT1, GLYAT, KRT37, USP53, LMTK1, PEX13, RNPS1,
TTK, TYMS, WNT16, RNF121, EMC8, FANCA, TMPO, ATRN, NR3C2, DFFB, PIN1, CCKAR, TFAM, SPDL1, BICRA, MIA2, EPPIN, ZNF318, USP4, HNRNPD, SLC35A3, KLHL29, CENPA, TTTY15, APBA3,
DICER1, THEM6, RPS24, DIAPH2, PRDM16, SGCD, LAP3, TRIP12, POP5, SPACA1, HMG20B, NRG1, GEMIN2, NCOR1, TMED9, PARP1, TENM4, POLG, SAC3D1, ITGB5, DLG1, WAPL, FAM66D, C2CD5, KCNA4,
RPS15A, NECTIN3, TIMCC, SORBS3, MBNL1, TSLIG3A, HNRNPA2B1, QKI, DBT, CCL2, ZNF629, ZNF551, RAB27A, SLITRK3, ABHD6, ERCC2, EFCAB14, SCN8A, RASAL2, DRP2, COLEC10, DNMT1, POLD1, DHX32, SMIM8,
NASP, EDA2R, API5, ICMT, TMEM160, SGCB, COG4, NUDT4, GALNT1, NOP56, KCNAB3, USP6NL, HFE, DDX3X, DNAJC16, PURA, CYP4F2, RNF170, WDR83OS, TIMM50, ZNF112, H2AX, ARPIN, ADORA1, SMO,
ADH1C, HK3, BFSP2, PSMD11, TMEM50A, HLCS, ZNF484, ZNF813, GNE, CLASP2, PCSK7, HDGFL3, DPH2, SOX1, DSG2, HADHA, MSL3, SYCP1, H4C13, NXF1, SKIC8, MYNN, PIWIL1, NKX2-2, BIN3-IT1,
EBNA1BP2, GPR50, NCOA4, MED14, CPNE3, PARL, RPS27, SURF1, SENP2, PSMB8, SRSF1, AP1S2, YKT6, RRP8, KPNA4, NFX1, BIRC5, LSM2, ARSL, E2F8, ILK, PPP6R1, PAN2, RNF8, MFAP3,
MTHFD1, SLC5A7, CCDC70, BACE1, BAHD1, RPL39L, YY2, LRRC75B, ABLIM1, RBMS2, SPX, TMEM260, HOMER2, AKAP4, SMURF1, GRWD1, LRCH3, LBR, EEF1G, PIGC, KHDRBS1, MAML1, SEMA5A, BATF3, ZNF142,
SUV39H1, AKAP6, PSMD2, MAX, EIF5A, DGKE, KLKB1, AUNIP, SIM1, CACNA2D1, MAPK9, TMEM70, RDH8, SFMBT1, AP1G1, SEPTIN8, TMEM109, ATF2, BTN2A2, RAX, LRRC40, PPP1R8, FGF23, CD36, HOMER1,
RNF139, PNMA3, MNAT1, OGDHL, SEMA6D, DDB1, HTT, ERAP1, DENND2D, IFNG, MLLT11, HROB, PPIG, NUDT1, NPAS3, DUSP3, LGR5, SMAD9, GET1, RPL30, PWP1, TIA1, MAP3K9, MRPL16, RPL27,
TMEM248, RALY, NDUFAF5, CHMP4A, HNRNPDL, MON2, RPS10, PSMC1, RFC4, PIGN, POLR1HASP, PLPPR2, MC1R, WDR62, AMFR, BEX1, UBTF, ARIH1, PAXBP1, TFPT, SMIM14, FAM149B1, ATG13, MED16, PGAP6

Gene list: OXER1 knockdown 96h MCF7
